Organism: Homo sapiens
Source: Enrichr library LINCS L1000 Chem Pert
Set type: genes differentially expressed after treatment with a drug or compound
Resource: https://clue.io/

Up-regulated or higher (78):
- AAGAB (alpha and gamma adaptin binding protein)
- ADAMTS8 (ADAM metallopeptidase with thrombospondin type 1 motif 8)
- ADH5 (alcohol dehydrogenase 5 (class III), chi polypeptide)
- AKIRIN2-AS1
- AKT1 (AKT serine/threonine kinase 1)
- ALOX5AP (arachidonate 5-lipoxygenase activating protein)
- ANKRD12 (ankyrin repeat domain 12)
- ANP32A (acidic nuclear phosphoprotein 32 family member A)
- AOX1 (aldehyde oxidase 1)
- APBA1 (amyloid beta precursor protein binding family A member 1)
- APOE (apolipoprotein E)
- ART4 (ADP-ribosyltransferase 4 (inactive) (Dombrock blood group))
- ASRGL1 (asparaginase and isoaspartyl peptidase 1)
- BABAM2 (BRISC and BRCA1 A complex member 2)
- BNC2 (basonuclin zinc finger protein 2)
- C1QL1 (complement C1q like 1)
- C5 (complement C5)
- CASKIN2 (CASK interacting protein 2)
- CBLL1 (Cbl proto-oncogene like 1)
- CCL25 (C-C motif chemokine ligand 25)
- CD81 (CD81 molecule)
- CDC14A (cell division cycle 14A)
- CDHR1 (cadherin related family member 1)
- CDKN2D (cyclin dependent kinase inhibitor 2D)
- CHRDL1 (chordin like 1)
- CHRNA4 (cholinergic receptor nicotinic alpha 4 subunit)
- COL8A2 (collagen type VIII alpha 2 chain)
- CPA4 (carboxypeptidase A4)
- CROCC (ciliary rootlet coiled-coil, rootletin)
- CSTF2 (cleavage stimulation factor subunit 2)
- CTF1 (cardiotrophin 1)
- CYP2W1 (cytochrome P450 family 2 subfamily W member 1)
- DENND5B (DENN domain containing 5B)
- DENR (density regulated re-initiation and release factor)
- DHX9 (DExH-box helicase 9)
- DLAT (dihydrolipoamide S-acetyltransferase)
- DNAJC6 (DnaJ heat shock protein family (Hsp40) member C6)
- DPM3 (dolichyl-phosphate mannosyltransferase subunit 3, regulatory)
- DRD2 (dopamine receptor D2)
- DYNC2LI1 (dynein cytoplasmic 2 light intermediate chain 1)
- DYRK1B (dual specificity tyrosine phosphorylation regulated kinase 1B)
- EBNA1BP2 (EBNA1 binding protein 2)
- EFCAB11 (EF-hand calcium binding domain 11)
- EIF1AX (eukaryotic translation initiation factor 1A X-linked)
- EP300 (EP300 lysine acetyltransferase)
- EPAS1 (endothelial PAS domain protein 1)
- ERG (ETS transcription factor ERG)
- ERG28 (ergosterol biosynthesis 28 homolog)
- ERLIN1 (ER lipid raft associated 1)
- GNAT1 (G protein subunit alpha transducin 1)
- GNB5 (G protein subunit beta 5)
- GPAA1 (glycosylphosphatidylinositol anchor attachment 1)
- GRID2 (glutamate ionotropic receptor delta type subunit 2)
- GYS1 (glycogen synthase 1)
- H4C4 (H4 clustered histone 4)
- HDGFL3 (HDGF like 3)
- HSD17B11 (hydroxysteroid 17-beta dehydrogenase 11)
- MAIP1 (matrix AAA peptidase interacting protein 1)
- MNAT1 (MNAT1 component of CDK activating kinase)
- NOTCH1 (notch receptor 1)
- NPRL3 (NPR3 like, GATOR1 complex subunit)
- OXA1L (OXA1L mitochondrial inner membrane insertase)
- PAK4 (p21 (RAC1) activated kinase 4)
- PIGB (phosphatidylinositol glycan anchor biosynthesis class B)
- PPARG (peroxisome proliferator activated receptor gamma)
- PROS1 (protein S)
- PTGDR (prostaglandin D2 receptor)
- RBM15B (RNA binding motif protein 15B)
- RRP8 (ribosomal RNA processing 8)
- SGF29 (SAGA complex associated factor 29)
- SNCA (synuclein alpha)
- SORBS3 (sorbin and SH3 domain containing 3)
- SPINK2 (serine peptidase inhibitor Kazal type 2)
- STK10 (serine/threonine kinase 10)
- STX1A (syntaxin 1A)
- STXBP2 (syntaxin binding protein 2)
- TMEM97 (transmembrane protein 97)
- VIPAS39 (VPS33B interacting protein, apical-basolateral polarity regulator, spe-39 homolog)

Down-regulated or lower (25):
ADGRE3 ARHGAP28 ARL1 ATXN1 B4GALT7 BAHCC1 BCL6 CALU CNOT4 CUL9 DDX5 EED EIF4EBP1 GABRG2 GUCY1A2 H2AC6 HMBS HSPG2 INPP5D KRIT1 ME2 NOX4 PLEKHH3 PRAMEF11 ZNF862

Set: CPC013 VCAP 24H-BRD-U37049823-10.0
